Set: LJP005 SKBR3 3H-HG-5-113-01-1.11
Species: Homo sapiens
Database: Enrichr library LINCS L1000 Chem Pert
Set type: genes differentially expressed after treatment with a drug or compound
Resource: https://clue.io/

Up-regulated or higher (50):
- ADIRF (adipogenesis regulatory factor)
- AGR2 (anterior gradient 2, protein disulphide isomerase family member)
- AKR1C3 (aldo-keto reductase family 1 member C3)
- CA12 (carbonic anhydrase 12)
- CCL2 (C-C motif chemokine ligand 2)
- CCND1 (cyclin D1)
- CXCL5 (C-X-C motif chemokine ligand 5)
- CXCL8 (C-X-C motif chemokine ligand 8)
- DPYSL2 (dihydropyrimidinase like 2)
- DUSP4 (dual specificity phosphatase 4)
- EDNRB (endothelin receptor type B)
- EPB41L3 (erythrocyte membrane protein band 4.1 like 3)
- GATA3 (GATA binding protein 3)
- GCH1 (GTP cyclohydrolase 1)
- HGF (hepatocyte growth factor)
- ID3 (inhibitor of DNA binding 3)
- IER3 (immediate early response 3)
- IRF8 (interferon regulatory factor 8)
- KRT81 (keratin 81)
- LIPG (lipase G, endothelial type)
- MAF (MAF bZIP transcription factor)
- MAP7 (microtubule associated protein 7)
- MARCHF3 (membrane associated ring-CH-type finger 3)
- MAST4 (microtubule associated serine/threonine kinase family member 4)
- MIR22HG (MIR22 host gene)
- NBL1 (NBL1, DAN family BMP antagonist)
- NDNF (neuron derived neurotrophic factor)
- NEBL (nebulette)
- NEFL (neurofilament light chain)
- NFKBIA (NFKB inhibitor alpha)
- NOTCH1 (notch receptor 1)
- NTS (neurotensin)
- PAWR (pro-apoptotic WT1 regulator)
- PCDH9 (protocadherin 9)
- PLS3 (plastin 3)
- PTP4A1 (protein tyrosine phosphatase 4A1)
- PTPRD (protein tyrosine phosphatase receptor type D)
- QPCT (glutaminyl-peptide cyclotransferase)
- RELB (RELB proto-oncogene, NF-kB subunit)
- SLC39A14 (solute carrier family 39 member 14)
- SLC7A1 (solute carrier family 7 member 1)
- SORD (sorbitol dehydrogenase)
- SPINT2 (serine peptidase inhibitor, Kunitz type 2)
- STK26 (serine/threonine kinase 26)
- TFF1 (trefoil factor 1)
- TFF3 (trefoil factor 3)
- TNC (tenascin C)
- TNFAIP3 (TNF alpha induced protein 3)
- TNFRSF10B (TNF receptor superfamily member 10b)
- XYLT1 (xylosyltransferase 1)

Down-regulated or lower (37):
- CDKN2A (cyclin dependent kinase inhibitor 2A)
- DENND1B (DENN domain containing 1B)
- IGFBP7 (insulin like growth factor binding protein 7)
- MAB21L1 (mab-21 like 1)
- ITGB1BP1 (integrin subunit beta 1 binding protein 1)
- MEIS1 (Meis homeobox 1)
- CCNA2 (cyclin A2)
- TXNIP (thioredoxin interacting protein)
- STAT1 (signal transducer and activator of transcription 1)
- KRT15 (keratin 15)
- TBP (TATA-box binding protein)
- GLUL (glutamate-ammonia ligase)
- FOS (Fos proto-oncogene, AP-1 transcription factor subunit)
- EGFR (epidermal growth factor receptor)
- RELN (reelin)
- IGF2BP3 (insulin like growth factor 2 mRNA binding protein 3)
- PCLAF (PCNA clamp associated factor)
- RBP1 (retinol binding protein 1)
- PALMD (palmdelphin)
- CD36 (CD36 molecule (CD36 blood group))
- APOD (apolipoprotein D)
- MREG (melanoregulin)
- CLU (clusterin)
- LSM5 (LSM5 homolog, U6 small nuclear RNA and mRNA degradation associated)
- LY6E (lymphocyte antigen 6 family member E)
- RRM2 (ribonucleotide reductase regulatory subunit M2)
- LGALS3BP (galectin 3 binding protein)
- ESRRG (estrogen related receptor gamma)
- EED (embryonic ectoderm development)
- ST18 (ST18 C2H2C-type zinc finger transcription factor)
- BZW2 (basic leucine zipper and W2 domains 2)
- TNFSF10 (TNF superfamily member 10)
- CCNB2 (cyclin B2)
- NIBAN1 (niban apoptosis regulator 1)
- LGALS2 (galectin 2)
- CST7 (cystatin F)
- PROM1 (prominin 1)
